CPC014 PC3 24H-ei-148-10.0
Homo sapiens, Enrichr library LINCS L1000 Chem Pert

Set type: genes differentially expressed after treatment with a drug or compound
Resource: https://clue.io/

Up-regulated or higher (66):
- DNAH6 (dynein axonemal heavy chain 6)
- PPARG (peroxisome proliferator activated receptor gamma)
- BCL7C (BAF chromatin remodeling complex subunit BCL7C)
- EI24 (EI24 autophagy associated transmembrane protein)
- NCR3 (natural cytotoxicity triggering receptor 3)
- CD4 (CD4 molecule)
- NPAS1 (neuronal PAS domain protein 1)
- DUSP6 (dual specificity phosphatase 6)
- LMO4 (LIM domain only 4)
- ETF1 (eukaryotic translation termination factor 1)
- CPD (carboxypeptidase D)
- HUNK (hormonally up-regulated Neu-associated kinase)
- CA3 (carbonic anhydrase 3)
- LSM14A (LSM14A mRNA processing body assembly factor)
- GRK6 (G protein-coupled receptor kinase 6)
- CTNNAL1 (catenin alpha like 1)
- NPRL3 (NPR3 like, GATOR1 complex subunit)
- SMAD3 (SMAD family member 3)
- ITGA7 (integrin subunit alpha 7)
- TXNRD1 (thioredoxin reductase 1)
- ARHGAP19 (Rho GTPase activating protein 19)
- TAPBPL (TAP binding protein like)
- MAP2K2 (mitogen-activated protein kinase kinase 2)
- L1CAM (L1 cell adhesion molecule)
- BMAL1 (basic helix-loop-helix ARNT like 1)
- ABHD6 (abhydrolase domain containing 6, acylglycerol lipase)
- KDM4A (lysine demethylase 4A)
- DDX4 (DEAD-box helicase 4)
- MTMR7 (myotubularin related protein 7)
- EHD2 (EH domain containing 2)
- PPP2R3C (protein phosphatase 2 regulatory subunit B''gamma)
- HUS1 (HUS1 checkpoint clamp component)
- WFDC8 (WAP four-disulfide core domain 8)
- NPHP4 (nephrocystin 4)
- CEBPD (CCAAT enhancer binding protein delta)
- IGF1R (insulin like growth factor 1 receptor)
- CTAGE11P (CTAGE family member 11, pseudogene)
- ENPEP (glutamyl aminopeptidase)
- EIF1AX (eukaryotic translation initiation factor 1A X-linked)
- BRD3OS (BRD3 opposite strand)
- ETV2 (ETS variant transcription factor 2)
- CYP2E1 (cytochrome P450 family 2 subfamily E member 1)
- ARID4B (AT-rich interaction domain 4B)
- ADA (adenosine deaminase)
- PLCE1 (phospholipase C epsilon 1)
- TCP11L1 (t-complex 11 like 1)
- NBR1 (NBR1 autophagy cargo receptor)
- DGAT1 (diacylglycerol O-acyltransferase 1)
- MARS1 (methionyl-tRNA synthetase 1)
- GRIK1 (glutamate ionotropic receptor kainate type subunit 1)
- AGL (amylo-alpha-1,6-glucosidase and 4-alpha-glucanotransferase)
- SPAG7 (sperm associated antigen 7)
- SLCO5A1 (solute carrier organic anion transporter family member 5A1)
- TM4SF1 (transmembrane 4 L six family member 1)
- ENTREP3 (endosomal transmembrane epsin interactor 3)
- SYNRG (synergin gamma)
- FASTKD5 (FASTK mitochondrial RNA regulator 5)
- PRAF2 (PRA1 domain family member 2)
- MEIS3P1 (Meis homeobox 3 pseudogene 1)
- CYP1A2 (cytochrome P450 family 1 subfamily A member 2)
- APOBEC3A (apolipoprotein B mRNA editing enzyme catalytic subunit 3A)
- NOS3 (nitric oxide synthase 3)
- IFT74 (intraflagellar transport 74)
- NEU2 (neuraminidase 2)
- CLCNKB (chloride voltage-gated channel Kb)
- DCAF11 (DDB1 and CUL4 associated factor 11)

Down-regulated or lower (82):
- ABCA5 (ATP binding cassette subfamily A member 5)
- ADCY1 (adenylate cyclase 1)
- ADCY2 (adenylate cyclase 2)
- ADRB3 (adrenoceptor beta 3)
- AIMP2 (aminoacyl tRNA synthetase complex interacting multifunctional protein 2)
- AKT1 (AKT serine/threonine kinase 1)
- ALAD (aminolevulinate dehydratase)
- ALOX12 (arachidonate 12-lipoxygenase, 12S type)
- AMT (aminomethyltransferase)
- AMZ2 (archaelysin family metallopeptidase 2)
- ANKRD36BP2 (ankyrin repeat domain 36B pseudogene 2)
- ANXA5 (annexin A5)
- ARL1 (ARF like GTPase 1)
- ARMC9 (armadillo repeat containing 9)
- ARRB2 (arrestin beta 2)
- ASAP3 (ArfGAP with SH3 domain, ankyrin repeat and PH domain 3)
- ATP6V1D (ATPase H+ transporting V1 subunit D)
- ATP8B4 (ATPase phospholipid transporting 8B4 (putative))
- BABAM2 (BRISC and BRCA1 A complex member 2)
- CAPRIN2 (caprin family member 2)
- CASP3 (caspase 3)
- CBLB (Cbl proto-oncogene B)
- CCL18 (C-C motif chemokine ligand 18)
- CD79B (CD79b molecule)
- CD86 (CD86 molecule)
- CDH4 (cadherin 4)
- CENPM (centromere protein M)
- CES3 (carboxylesterase 3)
- CHD7 (chromodomain helicase DNA binding protein 7)
- CHD9 (chromodomain helicase DNA binding protein 9)
- CHI3L1 (chitinase 3 like 1)
- CNOT4 (CCR4-NOT transcription complex subunit 4)
- COA1 (cytochrome c oxidase assembly factor 1)
- COASY (Coenzyme A synthase)
- CPNE6 (copine 6)
- CYP1A1 (cytochrome P450 family 1 subfamily A member 1)
- CYP2D6 (cytochrome P450 family 2 subfamily D member 6 (gene/pseudogene))
- DAXX (death domain associated protein)
- DEGS1 (delta 4-desaturase, sphingolipid 1)
- DEPDC5 (DEP domain containing 5, GATOR1 subcomplex subunit)
- DNAH17 (dynein axonemal heavy chain 17)
- DNAJC9 (DnaJ heat shock protein family (Hsp40) member C9)
- DSG2 (desmoglein 2)
- DUSP3 (dual specificity phosphatase 3)
- EED (embryonic ectoderm development)
- EIF4E2 (eukaryotic translation initiation factor 4E family member 2)
- EIF4EBP1 (eukaryotic translation initiation factor 4E binding protein 1)
- ELF5 (E74 like ETS transcription factor 5)
- ESRRA (estrogen related receptor alpha)
- FERMT2 (FERM domain containing kindlin 2)
- FOLH1 (folate hydrolase 1)
- GABRG2 (gamma-aminobutyric acid type A receptor subunit gamma2)
- GFER (growth factor, augmenter of liver regeneration)
- GFI1B (growth factor independent 1B transcriptional repressor)
- GIP (gastric inhibitory polypeptide)
- GM2A (ganglioside GM2 activator)
- GMIP (GEM interacting protein)
- GNB3 (G protein subunit beta 3)
- GPX7 (glutathione peroxidase 7)
- GTPBP4 (GTP binding protein 4)
- GUCY1A2 (guanylate cyclase 1 soluble subunit alpha 2)
- HCG4 (HLA complex group 4)
- HLA-DMA (major histocompatibility complex, class II, DM alpha)
- HOXA5 (homeobox A5)
- JMJD6 (jumonji domain containing 6, arginine demethylase and lysine hydroxylase)
- LSR (lipolysis stimulated lipoprotein receptor)
- MMP2 (matrix metallopeptidase 2)
- MYL9 (myosin light chain 9)
- OXCT1 (3-oxoacid CoA-transferase 1)
- P4HTM (prolyl 4-hydroxylase, transmembrane)
- QTMAN (queuosine-tRNA mannosyltransferase)
- SH3BP5 (SH3 domain binding protein 5)
- SLC37A4 (solute carrier family 37 member 4)
- STAT5B (signal transducer and activator of transcription 5B)
- TCERG1 (transcription elongation regulator 1)
- TGFBR2 (transforming growth factor beta receptor 2)
- TRIM2 (tripartite motif containing 2)
- TXNL4B (thioredoxin like 4B)
- UFM1 (ubiquitin fold modifier 1)
- YJU2 (YJU2 splicing factor homolog)
- ZC2HC1C (zinc finger C2HC-type containing 1C)
- ZNF586 (zinc finger protein 586)
